Gondii Virulence Rop16 Bmmc Invitro Stim 24Hr GSE140772 1
Mus musculus, Enrichr library RNAseq Automatic GEO Signatures Mouse

Study: GSE140772
Set type: genes differentially expressed between conditions of a GEO RNA-seq study

Up-regulated or higher (250):
Lfng Shb Folr2 Gm8349 Arhgef39 Anxa2 Tspan5 Il1rl2 Uqcrq Ctsb Apobr Csrnp1 Ccl6 Phospho1 Ifi27l2a Slc35a2 Akt2 Gm44126 Rab4b Nphs1 Arl6ip5 Emilin1 Stoml1 Gm10420 Atp5mf
Megf8 Psrc1 Ap1s1 Srebf1 Tspo Pdlim4 Nudt22 Eif5a Itm2c Mocos Myo1e Slc2a8 Ap2s1 Rab3il1 H2-T11-ps Rhov Fabp4 Adam15 Spryd3 Gda Mfhas1 Clip2 Hsd17b10 Ssbp4 Tm2d2
Stat5a Csrp1 Tspan14 Ldlr Gpx4 Pcna Kcnn4 Auh Bloc1s6 Chst12 Ran Macroh2a1 Ccl4 Dhcr24 Etv3 Bsg Ckap4 Crlf2 Mvp Ier5 Lmna Esyt1 Cd63 Jpt1 Selenbp1
Usp50 Park7 Tmem176a Borcs6 Psenen Mrc1 Fcrl2 Rplp2 Fbxo6 Il21r Slc2a1 Furin Dap Prxl2b S100a10 Gpaa1 Tagln2 Ctdnep1 Vrk3 Bag3 Psmb4 Pomp B4galnt1 Uhrf1 Efhd2
Tmem256 Nlgn2 Hmbs Fes Hmgb1-ps2 Apba3 Tmem176b Tomm7 Ttyh3 Csf2ra Tuba1b Tmed2b Tspan31 Gm14760 RP23-218K15.5 Slc38a10 Actr1b Phf23 Ftl1-ps1 Klhl25 Bhlhe40 Guca1a Atf3 Mydgf Cltb
Eif6 Cdk5rap3 Dad1 Niban2 Pla2g15 Rpn1 Itpkb Hmgcl Rhoc Sting1 Col18a1 Def6 Zyx Slc12a4 Cndp2 Slc68a1 Nup62 Egln2 Mmp19 Hlx Polr2e Tmsb10 Cox6a1 Ubald2 Trip10
Sdhc Nsmce1 Srebf2 Gas2l1 Slc39a1 Arpc1b Rab11fip5 Snd1 Tesk1 Rab5c Rrbp1 Tmco4 Chpf2 Sqle Rnh1 Mpnd Lrpap1 Ddah2 Tmem106a Chid1 Rps9 Eif4ebp1 Rpl8 Selenon Slc25a1
Trib1 Tmed9 Oit3 Prr5l Ccnf Irf1 Junb Nfix Ier3 Mvk Rin3 Rplp1 Gm5944 Fdps Nudt18 Gpc1 Cyth4 Dagla Cd72 Impdh2 Sertad1 P2ry2 Acot8 Itgax Tmem9
Dpm3 Kcnk13 3110040N11Rik Ticam1 Il18rap Snrpa B4galt5 Coq8b Ifi30 Amdhd2 Plekho2 Tspan4 Ndrg1 Fyn Erp29 Galnt6 Nme2 Atp5me Rpl12 Nfil3 Gorasp1 Inpp5a Cdk4 Pycard Fkbp8
Ppp1r18 Cdkn1a Ralgds Pfkp Tubb6 Tomm40l Rpl36 Ncaph2 Tcf19 F10 Ncf4 Slc35e4 Lrrc25 Romo1 Pcdh7 Nfkb2 Ubb Atf5 Pfdn6 Stx4a Sys1 Tmem198b Ift43 Fn1 Isyna1

Down-regulated or lower (250):
Kdm3a, Fam3c, Slc38a2, Mia2, Rbm41, Ampd3, Ttc3, Tmem245, Washc4, Rock2, Trim12a, Zfp758, Mylip, Eps15, Hacd4, Wwp1, Dennd10, Pkd2l2, Amot, Eif5, Fbxl3, Erbin, Crim1, Zcchc10, Fnip1,
Pin4-ps, Trpm7, Tbc1d31, Slc16a7, Cped1, Alcam, Pgap1, Zfp942, Tubgcp5, Slc12a6, Sfmbt1, Ncapg2, Cx3cr1, Bclaf3, Mapk8, Polk, Deptor, Art2a, Ermp1, Fgd4, Ift80, Map3k15, Klra1, Tgs1, Ctla2b,
Eeig2, Rps15a-ps7, Ssh2, Zdhhc20, Clasp2, 1700066M21Rik, Ankrd12, Crebrf, Nin, Med12l, St8sia4, Ifi206, S100pbp, Klhl42, Dgke, Itga4, Klhl8, Acer3, Mndal, Pgm2l1, Lrrc49, Maf, Trp53inp1, Hpgds, Tcf12,
Smim10l1, Lrrk2, 2610524H06Rik, Pitpnc1, Cxcl10, Ndufaf4, Styx-ps, Gpd2, Tlk1, Wsb1, Tbce, Gpcpd1, Atxn7, Tmtc3, Camk1d, Ccp110, Strn, Mbtd1, RP23-457I3.2, 6030458C11Rik, Etaa1, Tbc1d32, Zfp386, Lmbrd2, Tmem161b,
Naip5, Gtf2h2, Sppl2a, Kctd12b, Zc3h6, Naip1, Manea, Clec2i, Skint3, BC005537, 2410002F23Rik, Gm9795, 1700001J03Rik, Galc, Ahctf1, Adgre4, Ift88, Fbxo3, Slfn1, Slfn4, Stard9, Rnf150, Mex3b, Zfp770, Csgalnact2,
Plxna2, Dpy19l1, Hps3, Pot1b, Ddx60, Pde7b, Tmem65, Ifit3b, Atxn3, Dio2, Trim62, Medag, Tgfbr1, Tut4, Fktn, Slc30a9, Nol8, Uprt, Tent2, Rps27a-ps3, Cep70, Tfdp2, Antxr1, Slc20a1, Cox7c-ps1,
Aldh6a1, Dock11, Usp32, Gpr34, Ermard, Primpol, Plekha8, Ddhd2, Bclaf1, Dpy19l4, Rmdn1, Atp8b4, Mycbp2, Ankrd26, Slc40a1, Flvcr1, Aim2, Man1a2, Arl5a, Gm4767, Fli1, Reps2, Ms4a4c, Klra17, Dock7,
BC030336, Gng2, Cmah, Itga8, AC182748.2, Dcaf1, Naip6, Thbs1, Slco2b1, Tbc1d12, Hgf, Ankrd44, Ppp1r9a, Sned1, Zzz3, Kansl1l, Abca1, Gm5446, Col15a1, Nxt2, Jade3, Ncoa7, Hmga2, Tm6sf1, Mertk,
Tmem68, Chm, Brd10, Gramd1b, Zfp974, Abcb7, Morc3, Vmn1r-ps128, Tubgcp4, Phlpp1, Tpk1, Gm15821, Pde3b, Rfx7, Rps6ka5, Bank1, Ifi213, Txlng, Gapvd1, Tcf4, Ivns1abp, Dock10, L2hgdh, Carf, Smurf2,
Hpgd, Apc, Slc18a2, Cnot6l, Prkar2b, Pdzd8, Aff4, Nsun3, Zfp268, Nfxl1, Mef2a, Chd1, Msantd2, Cplane1, Ankrd33b, Cd33, Zdhhc14, Iqgap2, Gfpt1, Evi2b, Cdc14a, Med7, Cep192, Fry, Rnf170
